Organism: Mus musculus
Source: Enrichr library RNAseq Automatic GEO Signatures Mouse
Set type: genes differentially expressed between conditions of a GEO RNA-seq study

Up-regulated or higher (250):
Nid1 Dgkz Lamb1 Septin9 Nisch Emp1 Lmnb1 Sox4 Plxnb2 Hivep1 Zfp521 Tead1 Ncor2 Usf3 Prrc2a Jam2 Trio Kank2 Fndc1 Heg1 Pxdn Col3a1 Pakap Sparcl1 Itpr3
Apbb2 Irs1 Itih5 Rgs5 Srgap2 Map7d1 Trak1 Grip2 Sparc Col4a1 Iqsec1 Angptl2 Col4a2 Ano6 Neb Ptprs Kmt2b Kmt2d Col5a2 Tpm1 Thbs1 Hspg2 Zfp646 Asap1 Plec Plagl1
Rbfox2 Kmt2a Fbn1 Epas1 Piezo1 Gnai2 Nfic Pnma8b Pabpc1 Auts2 Plxna2 Nr2f2 Ptprm Scaf1 Itpripl2 Ppp1r9a Gm8355 Ttn Iqsec3 Dync1h1 Actn1 Setd1b Irf2bpl Macf1 Igsf3
Crebbp Wasf2 Myh9 Pdzd2 Cwc22 Golgb1 Col1a2 Col18a1 Plekhg3 Lhfpl2 Nrp1 Arid1a Lrch1 Arhgef40 Ptgfrn Pecam1 Tpm2 Pik3c2b Ccdc80 Tsc22d1 Stard9 Ubr4 Fabp5 Cxcl12 Arhgap31
Prrc2c Col5a1 Map4 Mast4 Syne1 Sh3pxd2a Lgmn Igf2 C3 Palld R3hdm2 Phactr2 Col6a2 Plekhh2 Rreb1 Myo10 Tet3 Mtss2 Bgn Tnrc18 Myof Podxl Tgfbr2 Nfix Gpc1
Fam120a Mmp14 Afdn Nav1 Arhgef17 Sipa1l3 Spen Ppp1r9b Cdk6 Peak1 Col8a1 Ltbp3 Itpkb Notch1 Cdkn1c Pcdh7 Upf1 Lama5 Hip1 Chd7 Wdfy3 Rere Erdr1x Pip5k1c Akap13
Arhgdia Map3k1 Zmiz2 Plxna1 Prrc2b Abca1 Ryr1 Cavin1 App Frmd4a Sbf1 St3gal1 Plxnd1 Cd93 Adam12 Arid1b Enah Mprip Caps2 Dop1b Trrap Col1a1 Mybpc1 Slc43a2 Ptms
Fat1 Purb Vcan Ptpn14 Ece1 Pde5a Gse1 Dock1 Bcl9l Amotl1 Agap1 Ski Cdh5 Wnk1 Trim8 Fat4 Zbtb7a Ets1 Ahnak Tnc Tanc1 Agrn Dock10 Vim Slc6a6
Bicc1 Iqgap1 Iffo1 Vwf Map1b Cttnbp2nl Ccdc141 Tshz3 Cic Ctnna1 Sptbn1 Specc1l Plekhg5 Dpysl3 Cald1 Ehd2 Etl4 Rgma Grn Nfatc2 Dst Bcr Cdc42bpb Fbln2 Tns1
Smarca4 Fn1 Col6a3 Lrrk1 Adamts2 Mrtfb Phf2 Niban2 Peg10 Zfhx3 Smtn Timp3 Phldb1 Svil Islr Larp1 Utrn Adgrl3 Lrp1 Antxr1 Tns3 Arhgef1 Fryl Lrp5

Down-regulated or lower (250):
Clk1 Rpl23a Slc43a3 Pnp Rpl9 Rps13 Eif1 Zfp101 Rps9 Ptp4a1 Anxa3 Ckap5 Medag Cd200 Nop56 Nop58 2410002F23Rik Ddx1 Eif4a2 Rpl28-ps1 Lpar1 Cct7 Atp5mf Ube2b Rps25
Ogn Atp5pd Atf3 Tbrg4 Eef1b2 Stip1 Gstm1 Echs1 Rpl11 Rpl36al Rpl36a Rnf225 Sdc4 Sdha Ier3 Rpl18a Slc25a25 Hnrnph2 Eif4g2 Rpl27a Ndrg2 Amd1 Ca12 Rps6ka5 Ddx5 Rpl41
Fbxo30 Lars2 Ccnl1 Gm904 Rps27 Rpl7a Srsf3 Rpl37 Tardbp Pfdn5 Srsf7 Rtcb Ppp1r10 Pgm5 Snrpd3 Asb5 Rps27a-ps2 Calcr Tiparp Prdx1 Rack1 Rps18 Rpl10 Gm10275 Eif2a
Rpl32 Btg2 Rpl5 Nucleolin Errfi1 Yme1l1 Rpl3 Gcc1 Rpl22 Skil Ptma Mrfap1 Rpl22l1 Mat2a Rps2 Cops2 Rps21 Cyria Ncapd2 Chchd2 Rpl10-ps1 Rps12l1 Ppia Rpl6 Rps10
Dmd Dynlt3 Ebna1bp2 Naca Matr3 Atp6-ps Srsf5 Tlcd1 Gem Gpx3 Sumo2 Hnrnph1 Tmem38b Hibadh Ptcd3 Rpl10a Rps28 Use1 Zfp36 Psma2 mt-Nd3 Ddx3x Rps3 Tnpo2 Serpini1
Rhoh Gstm2 Slc38a2 Gm5641 Eif3k Rps3a1 Zfas1 Sat1 Park7 Rpl19 Eif2s3x Fxyd6 Timm23 Hsd11b1 Dpt Rps15a Coq10b Rbbp7 Akr1b1 Insig2 Homer1 Cct4 Gm7536 Cd34 Mt2
Rpl18 Rps27a Cox4i1 Nsa2 Rpl7 Tmem123 Rpl34 Ldha Tpt1 Rpl30 Fundc2 Chodl Rpl35a Rpl15 Eif2s2 Gm10123 Rpl24 Rpl4 Armc2 mt-Nd4 Rab18 Rps4x Paics Rps6-ps4 Wdr1
Aldh6a1 Rpl31 Id3 Ackr3 Eif1ax Lamp2 Wsb1 Ube2k Il11ra1 Nfkbia Rps8 Rpl21 Rplp0 Cetn3 Atl2 Abca8b Rps19 Rps24 Oat Cox7a2l Pcna Eef1d Hnrnpa1 Rplp2 Arl4d
Rabggtb Eef1a1 Rpl39 Eif4a1 Glrx3 Tsc22d3 Gas1 Mknk2 Thumpd3 Rpl12 Nr4a1 Rps15 Ephx1 Rps14 Rpl23 Crem Eif3m Rpl31-ps8 Rps17 Gm15500 Trp53inp1 Ep400 Gabarap Degs1 Rps11
Creb5 Gm11249 Rbm4 Gm4332 Hspa12a Rps5 Rap1gap2 Cfl2 Rsrc2 Tlr4 Rpl13 Abca8a Calcrl Uqcrh Pde4b Dnajb4 Abca5 Hsp90aa1 Rpl17-ps10 Dhcr24 Rpl14 Rps16 Hspa8 Ppan

Gene set: Attenuated Muscle Necroptosis Dystrophic GSE134132 1
Study: GSE134132
